# GSE100316_5_v_2_mtor_mouse

Organism: Mus musculus (genes given as human orthologs)
Source: Harmonizome dataset RummaGEO Gene Perturbation Signatures
Set type: gene perturbation
Association: gene-gene perturbation associations by differential expression of genes across RNA-seq samples from NCBI GEO
Measurement: gene expression by RNA-seq

lung steady state cd11b wt /variation wild type littermate facs purified cd11b+ dcs vs lung inflammatory dcs ko /variation mtor {delta}apc house dust mite (hdm) treated d17 hdm mtor{delta}apc (RummaGEO, )

Increased expression (1167):
TMEM37, GNA12, PIK3R4, MAG, FNDC3B, SLC52A2, PGRMC1, LYSET, VKORC1L1, PEBP1, PPP1R3B, RNASE4, CREG1, TAGLN2, C1QC, ATP6V0B, MRPL39, IFI27L2, TNFSF12, NDST1, SLC35F5, USF2, ARL8A, SLC2A1, SMYD2,
SYN1, FABP5, SNX2, CNPPD1, RNH1, MRPL50, CMPK1, PLEKHG1, CHPT1, MARCHF5, WSB2, TMEM41B, HMOX1, MMP8, DNAL4, KRT1, GNA15, B4GALT1, MARCHF8, MS4A8, FAM174A, LRPAP1, TMED10, PHB1, HBEGF,
CMKLR1, NLN, BOK, SMOX, LRRC58, TM9SF2, FCGR1A, GNPDA2, TMEM126B, NEURL1, TMEM40, B2M, ATP1A3, MSR1, FLOT2, CAV1, PSAP, IDH1, NPC2, MFSD1, PSMA3, GAS2L3, GNS, VPS11, USP18,
TIMP2, NAMPT, ANXA4, VDR, PLA2G7, MOCS2, TARM1, CTSS, DCUN1D3, PGAM1, P2RX5, TMEM18, PAFAH1B2, GNPTAB, EEF1A1, CA13, MGARP, CRAT, TMEM168, IL1RN, GALNS, EDN1, TAP2, EEF2, MAN2B2,
APH1A, FN1, LAMP2, UNC50, CEP70, SAV1, SOCS2, RIGI, PDIA4, GRTP1, SLC36A2, SNAP29, DNAJC14, ANG, PMEPA1, SIDT2, CTNND1, PLEKHN1, PI4KA, GORASP1, PTGES, CD93, AGA, TREM2, ZDHHC24,
WRNIP1, MLF2, HEBP1, PF4, ATP10A, PLXNA1, TGFBRAP1, BCL2L1, CRACR2B, PLCB4, IFT43, EDEM2, PAPSS2, PLET1, E2F1, ACADL, HCAR2, CD9, TNS3, GATM, NPM1, ATP6V0A1, TXNDC17, TMEM220, ARSG,
AK2, FNDC3A, PNPT1, CAPN15, CD300LF, IL11RA, ANAPC4, CLEC4D, PCYT1A, TMEM63A, RNF128, CNBD2, TLR7, IGF2R, STT3B, USP8, TENT4A, SDC1, GLRX3, IAH1, TMEM205, PALD1, TMEM102, CLEC5A, UAP1L1,
DGLUCY, COX7B, KAZALD1, ANKRD66, RAB9A, IDH3B, MVD, CAVIN4, GALNT6, HACL2, AQP9, SVIL, IARS2, CLDN23, POLR3D, ITGAD, ITM2B, SIRT2, POR, SLC23A2, CANX, DYNLT3, IL4R, PAK1IP1, HS1BP3,
PI4K2A, UGDH, MYO5A, NDUFB6, MCEE, SCAMP1, RNASEL, TMEM62, MOSPD1, HFM1, FNIP2, PNP, TBC1D2, FLCN, TACC2, GPNMB, TPCN2, PRDX5, CAV2, GPX4, PLIN3, CCDC80, LEPROT, MTMR9, MPC1,
TTC39C, SLC38A10, ATP13A2, RAI14, CTTN, FOXA3, ATP6AP2, OLFML3, MAN2A1, STX6, VMA22, FMN1, ANKRD24, TFPI2, SIAE, RNF217, SNX4, LGALS9, MYBPH, DSTN, FKBP1A, GLMP, SEC24A, DMXL2, PLD1,
PIGQ, ANXA7, INPP5A, ARL11, SNTB2, NCK1, HMGN2, NRP2, CYP4V2, ATP6V0D1, PPARGC1B, MDFIC, WASHC3, DLD, S100A1, PTGIR, ATP1B3, PNPLA7, STX4, VPS54, SLC39A2, BCAR3, VIM, PDE7B, CAMK1,
FDFT1, AZIN2, LIPT2, HBP1, HEXA, DYNC1H1, CAST, C1QB, PWWP2B, GSAP, MYO1F, PCYOX1, TIMM29, AOPEP, ATP6V1E1, SLC15A3, P2RY14, DHRS3, CUL4A, SLC31A1, CRYZL1, PLAUR, MALL, H6PD, PFKL,
SNX7, SPNS1, SFXN1, ADAM17, DPP7, PPP1R14B, MAML2, ABCG1, PRKAR1B, AP3S1, TSPO, F10, CAMK2D, PLA2G12B, NRAS, TWSG1, PGK1, TBCA, AIFM2, PTCH2, ALKBH2, GNG12, PKM, PLEKHF2, RIC1,
MANBA, GSKIP, AP1S1, INTS12, TOR3A, ANKRD9, DERL2, MPP1, PLAA, SLC18A1, ZNFX1, FAM20C, GALNT7, APRT, CCDC86, MRPL51, CD68, CRACR2A, GRN, NUS1, CEMIP2, DYNC2I1, CD36, AARS1, C2CD2L,
ARF3, DENND2A, RIN2, AHNAK2, N4BP1, PCED1B, PRXL2A, SLC31A2, ALDH3B1, ACBD3, ANXA9, PDXDC1, CD22, RNF213, VPS29, GYG1, SLC38A12, HAGH, COG7, USP30, MAN2B1, TNS1, ASAH1, ITPKA, SLC39A7,
CDS2, AHCYL1, ABCC5, PSMD2, ATP6AP1, TRAPPC2L, SLIT3, PTTG1IP, FAM181B, KLC4, TMBIM4, ARG2, ATP5IF1, RHOQ, UCN, DR1, ITGB5, SOCS6, TMEM140, CFB, CTSD, ANKRD63, AGPAT5, MGAT4B, GABARAPL1,
PTPMT1, MGMT, SPACA9, NCOA4, OSBPL3, MITF, COLGALT1, MRC1, GPR160, DEF8, PARP9, SLC35B3, SLCO4A1, TMEM150A, LASP1, ATP6V1A, RETREG2, LPCAT3, PDCD6IP, TPST2, VPS13C, LPL, CYB5R3, ACOX1, WNK2,
TMEM129, HOPX, LZTS2, RNF14, PON3, SLC6A6, GLRX, GDE1, PRAF2, PI4K2B, AGPAT2, ARFGAP3, PLA2G4A, FGGY, GFRA4, IL7R, CENPB, CTSL, SLC49A3, MFSD12, SNX12, MYO1E, YAF2, ACP5, GPR84,
AOAH, CD200, SLC7A2, HSD3B7, PLAU, PTER, FAM241A, SPCS1, LARP1, RTN3, APP, WARS1, CLEC1B, AP3D1, MTPN, MCOLN3, HADHB, MCFD2, GRINA, MAPKAPK3, MAPRE3, CYB5B, PRDX2, UBXN6, AP5B1,
UFM1, TBC1D22A, IKBKE, WIPI1, PRKCD, REEP3, TMEM154, CTSA, ABCA1, RARS1, PRPS1, NAGS, BLVRB, PLPP3, ECH1, RXRA, SLC37A2, HK3, MED15, DOP1B, CLMP, DCK, PON2, LRG1, SNX5,
FLRT2, CERS2, AMDHD2, GAA, RGCC, ARFGEF2, PXT1, RNFT1, RNASE2, MAPK9, ADGRF4, TBK1, COMMD3, SOCS1, DNASE2, CD38, PSMB5, ARL2, SMIM13, MIF, LAP3, ECM1, DOK2, PDGFA, CD164,
HVCN1, CH25H, MLKL, MAFG, P2RX7, FUNDC2, NAGLU, PPP1R13L, PLOD3, SPP1, GAS2L1, AGAP3, TMEM151A, ABHD12, PLEKHM1, MTM1, ASB11, PYGL, PIP4P2, SLC35F6, PPP2R1A, ATP6V1H, IRF8, RAB3D, PLD3,
SORT1, DAXX, DYNLT2, LGALS3, LRRC8B, ATP6V0C, GPR108, NOS2, OSTM1, SLC49A4, P2RY2, LRP8, PATL1, STXBP2, CAPRIN1, OLFML2B, SCARF1, CEBPA, CTSK, FSTL1, OSBPL8, TLE2, ST7, PARP12, MROH1,
MMP19, CCDC71L, MIS12, TMED2, BNIP3L, NNMT, MDM2, SQOR, RPUSD3, DTNBP1, CPT1A, CHCHD5, FBXL5, SRD5A3, MAS1, SLC6A19, ST6GALNAC4, DHX58, GPR107, RHOC, CYC1, ATP6V1C1, ADAR, CRBN, SURF2,
PGD, IFIT2, SAMD8, RAB22A, FBXL2, FAM219A, SERINC1, XBP1, SLC17A5, CYTH1, CREG2, TPRA1, PEDS1, UCP2, ZNF521, PSEN2, PHB2, SPSB2, RSAD2, TMEM165, ANGPTL7, GATA1, RFTN1, HPSE, CISD1,
RPH3A, KLHL9, PLEKHA3, PLGRKT, FAM78B, SLC10A3, UBR7, ZNF703, RAB1A, KSR2, NHLRC3, NIPSNAP2, PSME2, WASHC5, AGAP1, P2RY13, BST2, GPSM2, MRGPRE, ARL1, CYCS, GGH, PTGS1, MISP, AIG1,
MAP2K4, GUSB, M6PR, CSF1, DDHD1, LHFPL2, PSEN1, LGI4, RAB2A, C11orf42, FUOM, PIP4K2C, ERO1A, TEX264, SEPTIN8, FADD, PLA2G15, NAA20, CRTAP, GADD45A, ADAM15, PNPLA2, ETFRF1, ULK4, PLEKHF1,
SRXN1, BTD, VDAC1, SLC45A4, EMILIN1, SNX10, CD200R1, SCARB2, FBXO32, GLB1, LHX2, BST1, CTPS2, GDF3, CHP1, MTFP1, ATG10, SGCB, ROPN1L, TBXAS1, TXN, CISH, BATF2, EMC4, LDHB,
COL24A1, LRMDA, APOE, TECPR1, RAB7A, PRDX1, GCA, DTX3L, SNX24, CD302, SLC16A1, STAT2, SAR1B, ATG5, CTSZ, CLCN7, TMEFF1, IL12A, UGP2, RAB31, NPY, TFEC, CD63, CHCHD3, NCSTN,
LAMTOR3, ATP5F1B, RTF2, FAS, PROCR, TIMM10, AGFG2, MATK, PLCB1, PDE1C, ATP6V0D2, SOAT1, MMP12, NCEH1, TMEM192, MCOLN2, SLC16A6, SDHAF2, TGM2, PLEKHB2, TMEM214, CTTNBP2NL, AGTRAP, MORF4L1, MVP,
TMEM33, GABARAP, VAPB, MGST1, FURIN, APLP2, SLAMF6, OGFR, ACP2, ATG7, RIPK3, GALC, DACT2, RFFL, ACO1, KMT5A, RCN2, PTX3, NAA50, LY9, IGSF8, ANO6, SELENOF, ACP3, TMEM9B,
PRM1, XDH, RTP4, VAMP4, PSMB10, SKI, TMEM126A, OLR1, PPP1R12B, LCMT1, MAN1C1, SLC7A8, CYBA, PIGG, PDLIM4, CAPZA2, SPPL2A, NAXD, COMTD1, PRR5, IER3, SLAMF8, TNFRSF14, RRBP1, SLC40A1,
SLC38A7, B3GNT7, MAFB, DAB2, OLA1, MERTK, CHMP5, ITGB2, CHCHD10, SESTD1, NR1H3, AWAT1, PUSL1, ZNF609, CFAP410, RIPOR1, TCN2, ZEB2, MR1, MGLL, RNF149, RRAGC, PTPN2, TPD52, RAP2B,
ATP13A1, TMX2, LTBP3, OXCT1, VMP1, LAMP1, CD84, GALK1, RENBP, IKBKG, SDHA, EIF3A, CELA1, RGL1, CCZ1, ATG3, ADO, KATNA1, SLC22A4, TNFSF13, NINJ1, AK3, PSMC6, BLTP3A, TMED3,
CTSC, PARP16, MYO7A, CEBPG, C1QA, SHISA5, NAAA, ALDH1L1, NPEPPS, MOCOS, FRRS1, PRMT2IP, ECHS1, TLR4, ERCC6, ISOC1, SLC48A1, P2RX4, MMP14, SEC24D, HSP90B1, MITD1, SUSD1, KICS2, BLVRA,
SLPI, DNAJC5, GALK2, COXFA4L3, SLC7A11, SLC12A7, PACSIN3, ACO2, RPE, HTR2B, TAPT1, SEC13, NPC1, NDUFC2, LIPA, ABR, HGF, FNIP1, DRAM1, GDA, FBXO30, SLC7A7, LITAF, ANGPTL4, C6orf120,
VDAC2, DSE, CLUH, COX5A, KLHDC8A, FCRLB, JAG1, TMEM86A, FBXL14, SIRPA, CAPG, LRP12, COMT, AKR1A1, ARSK, EGR2, DCAF1, ASB4, CD53, CTNNB1, TOM1L2, MOV10, IL18BP, ARL8B, UBTD1,
DPEP2, SLC27A6, FEZ2, RHOU, TMEM167A, TMBIM1, PARP14, LRP1, SGPL1, CCR1, PFDN1, CHST14, ANXA5, UBE2L6, FTL, VPS35, SH3GLB1, ACOX3, CD151, ERAP1, CLEC7A, TGFBI, KCNN4, NAA25, GGA2,
NLRP12, MAEA, SERF1B, FABP7, TMEM144, RASGEF1A, TRNT1, DRAM2, TAX1BP1, ADIPOR1, IDUA, APOBEC1, ASS1, TBC1D15, CPED1, MTUS1, CNDP2, ZDHHC5, RAB11FIP5, SLC27A1, MCOLN1, TMEM43, C3AR1, CLN5, TBCEL,
KRT78, GFI1, RALGDS, BLCAP, FUCA2, SNIP1, SNX27, GRSF1, CHPF2, ADAM9, ADISSP, HIBADH, ATG12, SNX1, MINPP1, SS18L2, PLEKHM2, MAP1LC3B, TNFRSF21, SGMS2, TUSC3, FLT4, SLC1A2, IL1A, ALAS1,
NIBAN2, SLC25A5, IL10RB, AKIRIN1, WDR62, GAPDH, ATP5PF, ZNF76, SLC66A3, C1RL, GLUL, C19orf12, KIF3A, QDPR, ARHGAP24, SLC36A4, GTSF1, KLHDC4, FZR1, NCF1, MINDY1, PFN4, RTCB, RCBTB2, SLC17A4,
IMPACT, ITGAX, NUCB1, NHSL3, S1PR2, RBM7, ACY1, PPT1, SLC8B1, EIF2AK2, SBK2, SGK1, MS4A7, HSPD1, IGF2BP1, NEK6, RNF115, TCIRG1, CTSB, TCTN3, IMMT, PGAP2, SPON1, ALDOA, NCLN,
ANXA3, MYOF, FGD6, GLA, TAPBP, TMEM41A, ANXA1, CTSH, FTH1, STAC2, PDCD1LG2, CDKL2, SPSB4, TNFAIP2, SNAPIN, SARAF, SLC41A2, ATP5PB, DRC2, TPP1, PLIN2, RHBDF2, SASH1, SYNGR1, GCLM,
PTPN12, SLC6A8, F7, CYBB, SPACA1, CSF2RB, VIPAS39, B3GNT3, LGALS3BP, HAMP, TMEM106A, SMIM30, SDHD, G6PC3, ESYT1, CASP7, BHLHE41, ABHD5, SIX4, NAGPA, PAOX, TLR8, GBA1, HSPA9, NCAPG2,
VPS26A, GALM, SIGLEC1, IDH2, TSPAN32, CD274, CAMK2B, TAPBPL, ZRANB3, PHF23, DNAJC11, RAB3IL1, ARHGAP10, SPG21, WDR41, EFCAB12, DIP2B, SDCBP, EMC7, ANPEP, HIF1A, STEAP3, CCN3, AXL, LGALS8,
KCNA3, SLC3A2, CKAP4, ABCD2, INHBA, TMEM87B, EEA1, CSTB, COA5, C5orf15, RCN1, NAGK, ITGA5, MFAP3L, SYPL1, GPC1, SH3BGRL2, ENTPD3, ATP6V1B2, LGMN, DHCR7, MSMO1, GNG11, CNNM2, S100A8,
CD1D, PTGER2, IQSEC1, PLXND1, ARHGAP19, ATP13A3, TSPAN4, SOD2, TREML2, NDUFS1, SCIMP, ARHGAP25, GPR157, RAB32, ACOD1, INSL6, MPZ

Decreased expression (882):
SCN4B, CRLF3, RASSF4, TACC3, ARID4B, ATF3, CCDC69, EEFSEC, STK4, PRKCB, HNRNPA2B1, SRRM1, NFKBIA, AVPR2, VGLL4, ARL5C, SORL1, SMC3, SMAD3, CKAP2L, PIK3IP1, PLXNA4, CYSLTR1, SPIB, RNF150,
RAB6B, SMARCD2, FOXRED2, PSTPIP1, SREBF2, ST3GAL6, CADM1, CCDC88A, CSRP1, ITPRIP, ANKS6, NME9, ACAP1, GABBR1, ETS1, THEMIS2, IL10RA, NFKB1, FGF18, LAD1, BIN1, AFMID, STX16, ST8SIA6, CDC20,
SYNGR2, INPP5D, DUSP16, TBC1D10C, TMEM50B, CHSY3, NFAT5, SGPP1, PLEKHG3, RTL5, MED13L, ZNF395, CD72, NCAPD2, TNFSF8, STK10, SMC4, ADAM23, POLB, MAP3K14, SEPTIN3, HNRNPH1, DPF2, PIP4K2A, KIF21B,
CERS5, NAGA, RYR1, ADD3, AP1S2, SPNS3, SLC4A8, COL14A1, RIPOR2, HLA-DQA1, MACROH2A1, CNTN2, CELF4, LBH, SLC25A45, CD82, CEBPZ, PADI2, STX11, CRTC3, ACIN1, LEF1, GNG10, CDK14, IKBKB,
GPR34, FNDC7, RAC2, AKNA, AP1B1, ARHGAP22, SWAP70, LMTK2, ITGA4, KDM5C, COMMD4, CD24, MFSD6, LMNB1, CD226, GCK, CSGALNACT2, RACGAP1, TRIM59, MARCKS, MCM5, CAMK1D, CYP27A1, FHL1, UVRAG,
MYADM, ACOT11, CCDC192, JUP, IFNGR1, CLEC4G, HIRIP3, TMEM39A, TPM3, FAM107B, MAPK14, MRAS, HLCS, MYO18A, DDR1, TMEM123, ICOS, DOCK8, ANKRD10, E2F8, NIPSNAP1, SSBP2, ICOSLG, HDAC10, KCNE3,
KIF23, UBTF, MXRA7, CD7, RBM33, NOTCH2, BRI3BP, SLC9A9, CDC7, NREP, CCNA2, IRAG1, CHD2, FYN, CRIP1, HDAC6, CDKN1B, CD40LG, KIAA1671, BANK1, RELT, DENND1C, RAPGEF6, ENAH, FRMD8,
RAD54L, HMGB1, CDH2, NTNG2, NAV1, C8A, HIP1R, ID3, HMGN3, SEC11C, EBI3, SEMA6D, CKS2, TNFRSF13C, COL23A1, MIIP, TPX2, ZBTB32, DYRK3, DONSON, WDFY4, C1orf21, FNDC4, MAP3K1, ZFP62,
PLXDC2, BCL2, CNBP, CADM3, NPEPL1, STK40, PCDH1, HIPK1, KCNQ1, CHST15, UPB1, ST3GAL3, SIAH2, CD244, FLT3, PTPRC, POLD1, SMIM5, DUSP5, RAB30, PTGER4, ADORA2A, NBEAL2, ETV6, MTA3,
HAVCR2, HLA-DOB, ZYX, ACVR1, STAT4, ATP6V0A2, PARP8, KCTD10, ZFP36, TSPAN3, SOCS3, POM121C, TNRC6B, ARHGAP26, TCOF1, RDM1, MDP1, NFKB2, SCNN1A, AQP3, SLK, KLHDC9, LRFN1, NUAK2, EPHA1,
LIMD2, NRROS, CYRIA, MYO1H, CAMK2N1, CHD3, JUN, STIL, CHST7, SGK3, C1orf162, STK17B, TSPAN13, CYTIP, CUEDC1, CENPM, LAX1, RND3, CD4, FCGRT, B4GALT6, FEM1C, RUNX3, RAP1B, FNBP1,
ABCA9, MROH2A, CEP128, PLEKHG2, HPGD, COL4A2, TRIT1, NID2, SEPSECS, RAP1GAP2, C3orf70, TACC1, SNRNP40, PPP2R3A, CENPA, OTULINL, HAUS5, ZC3H12D, SLC38A1, PHKA1, RNF144A, PTPRF, OSGIN2, LSP1, HNRNPA1,
ZNF831, TBC1D8, HJURP, CDKN2D, FOXM1, RSF1, SRSF3, ERLIN1, SEPTIN6, CDK11B, TTC28, TRIM8, KLF3, QPCT, ADORA3, IL18RAP, RPS6KA1, DCAF12, PURB, GRAMD2B, VRK1, MAP4K2, ZNF740, POU2F2, DGKD,
LARP7, CLEC14A, TNFRSF18, SV2B, NIBAN1, IGSF9, GJB2, LRRC3, PAK4, COMMD8, PROM2, IQGAP2, BIRC5, PPP1R16B, ADRB2, ARSB, SH2B3, TMEM176A, ARHGAP4, ZBTB20, ECE1, SH2D3C, CTNNA1, CGNL1, RAB43,
TOP2A, STAP2, HTRA3, IL18R1, PPFIA4, PRKAB2, SLC22A5, VWC2L, NSMAF, SLC2A3, POGZ, MFNG, PAK1, MIMS2, USP38, RNF167, TMEM131L, CCR7, S100A4, RIN3, GMIP, PLD4, NCCRP1, GSN, UTRN,
CD101, EPHA2, FGD2, KMT2E, GSDME, SPIRE1, SLC46A3, HDAC7, ESYT3, BCL11A, ST3GAL1, IKZF4, GRAP2, TNFRSF9, TP53I11, TNFRSF25, CMTM8, ETV3, PTH1R, LAMP3, GPATCH2L, FBRSL1, PDLIM3, RNASE6, NXPE4,
ZFP36L1, TBC1D4, PPTC7, RASGRP4, PPP1R12A, RRAGB, CNTRL, SF3B1, IGF1R, SRSF7, RBM39, SIGIRR, CD74, TSPAN33, AMOT, TMEM231, NCR1, TRIM7, KDM6A, PRKAG2, MCM6, TIAM1, AURKB, MAP4K1, DYRK2,
ELMO2, ARL10, SERPINB10, NECTIN1, RASSF2, ANP32E, FH, RGS7BP, SEMA4C, STX17, IRF4, GFPT1, SPECC1, MRTFA, ARHGEF40, SMAD1, DOP1A, ARID4A, IER2, CX3CR1, MAP3K3, NFATC2, GPR68, FYB2, EML3,
ANKLE2, ARHGAP45, NFKBIB, DYRK4, SHROOM4, PPP1R12C, ARID3B, PRKAR2A, ARAP3, NFATC3, ZFYVE28, NR3C1, HLA-DMA, DPP4, ITGB8, EEF1AKMT2, CTNND2, ENO3, KAT6A, NCOA2, PTPN4, BCL6, PALM2AKAP2, FOXN3, PSD,
ARHGAP15, NRM, CCL22, SMARCA2, PALS2, TAOK3, REPS1, ALPK1, CD300C, DTX1, NCBP3, HOXA7, EIF4ENIF1, SNAI1, ACOT7, NR4A1, SAMD4B, SF1, JAML, SLAMF9, ITGB7, CCL21, DSTYK, SNX20, LMO1,
SYNE2, IRAG2, LIFR, PPM1M, SSH2, CHN2, XYLT1, PAK2, CNN2, RCSD1, CFH, RELB, COXFA4, PTPN22, CXXC5, PRKCE, RASSF5, GARRE1, HAAO, ARRDC1, SCGB1A1, ABHD15, IKZF1, TUBA1A, CENPF,
YWHAH, PATZ1, PLBD1, C4orf46, ST6GALNAC3, FOXP1, DDX5, PTP4A3, PPP1R21, ZNF366, ZFAND5, NFAM1, NRARP, ABCD1, TENT5A, SEMA3G, PID1, CCDC170, CCDC50, DAPL1, STAG2, TNFRSF13B, KHNYN, F2RL2, RGS12,
KRT80, CEP55, TTC7A, NCOA7, DAPP1, UTF1, ADRB1, HLTF, ITGAE, SDCCAG8, SSBP3, SOD1, DKKL1, PLK4, SESN3, ZNF22, BTLA, PTGER3, LSM6, FNBP1L, BACH2, ALDH1A2, H2AZ1, PYGB, TMEM176B,
NUDT17, TMSB4X, DNAJC7, PALLD, RIF1, ZGRF1, SLC27A3, AP1S3, CDC14A, HS3ST1, FGFR1, GPR183, DENND5A, HEPACAM2, NHSL2, OGFRL1, ME2, CDKN2B, DPY19L1, CCND1, VAV3, SAXO6, SLC12A2, ADGRL1, SLCO5A1,
ITGA8, HDGFL3, ADGRL3, CORO1A, TIAM2, PLEKHM3, TMEM64, TCEA3, CD55, MADD, TRERF1, NAB1, APH1B, DMTF1, FAM149A, CCNB2, MBNL3, GFRA2, MAP9, STAT5B, LY86, LPCAT4, YRDC, EPHA4, ROGDI,
BEX3, ARC, CNP, SLC44A2, DGKG, ZFYVE9, HRH1, EPCAM, ANKRD13A, MKI67, MTMR14, KLF8, STMN1, IL40, RHOF, LTBP4, KLRK1, EXTL1, SYNPO2, ENHO, PPP1CB, INMT, GIMAP8, MOB3A, SRGAP3,
ANKH, SMIM36, ATP8B2, UHRF1, ACKR1, PGCKA1, BCL3, NELFCD, SH3BP1, HMGB2, RHBDF1, CTLA4, PTPRO, TTC9, BICD2, PGAP6, PTPRJ, CD81, SRPK3, EML6, CDCA8, LBR, TRIB2, KIAA0040, PROSER2,
SRSF5, GPRASP3, CCND3, STAP1, FILIP1L, KBTBD11, PKP3, TIMELESS, RASGRP3, ZBTB18, SERPINF1, IRF5, SSRP1, WNK1, NDNF, PCLAF, C5orf34, MUC6, GPR132, TRAF1, TPCN1, KCNIP3, SOX12, XTBD1, NR4A3,
HIVEP2, TNNT3, RTN1, OLFM1, ZMIZ2, SLC14A1, PITPNA, LACTB, H2AZ2, OGN, MARCKSL1, PHACTR2, MACF1, ARL2BP, DPEP1, PTPN18, ALOX5, SPINT2, SULT1A1, SAMD9L, ARHGAP18, FMNL1, ENTREP3, LTB4R, FMO2,
PTCHD1, KIF18B, PRKD2, CLIC3, NEURL3, RNF122, TRIM24, TRAPPC5, XKRX, TUT4, ARHGEF6, ACER3, NAPSA, VWCE, COL27A1, ADCY6, MYCL, SUB1, HLA-DMB, CKB, NOD2, TMCC2, PLA2G4F, ANKRD27, HSPA1A,
DUSP22, BAZ2B, EHF, PPP2R5A, ADA, EVI2B, TMPO, CLDN1, GPBP1, RBPJ, HPS3, SMNDC1, CD96, GRK3, CD2AP, PTK2, UNC119B, LIMD1, STBD1, AVPI1, ADGRA2, ANKRD44, FCMR, SLC25A38, KDM2B,
NAV2, ABHD6, SCN2B, SPATS2, POGLUT1, YWHAZ, ZFP36L2, POLA1, IDS, DEPDC7, VPS37B, MYO1G, ZRANB1, DENND2C, ATRX, ACTR5, L1CAM, HEG1, ADGRE5, TK1, ATG4D, UBA6, CHST10, PCBP3, LIPE,
SH3PXD2A, FCRL2, KCND1, ARHGEF18, ZNF800, TSPAN8, TP53I13, ST3GAL5, AFDN, PSIP1, NEDD4, AGAP2, RAP1GDS1, EPOP, KIF15, SMIM14, VARS1, CYRIB, MCM2, DOCK2, KLF2, ELMO1, HMGB3, P3H2, UST,
STXBP6, LMO2, ZEB1, EZH2, JARID2, LPAR3, KHDRBS1, ZBTB46, MBP, CSAD, SIK1, ARHGAP30, RNF43, CXCR5, SERPINF2, PDCD4, PBX3, MEF2C, GPR4, DTL, SHISA8, UBE2C, CACNB3, CBFA2T3, RAPGEF1,
GM2A, NGFR, RGS18, ZFHX3, CLK1, CD300LG, KMO, HYCC1, HLA-DOA, RCN3, MTCL2, FGD3, FIGNL1, DUSP2, FSCN1, TLN1, TMEM150B, ZNF652, PACS1, SLC12A6, SIDT1, NUP210, GPR3, B4GALT4, TPM4,
CLDN10, SYNRG, ST3GAL2, RALA, CYFIP2, BCO2, LMBR1L

Study: GSE100316
Link: https://rummageo.com/term-search?q=GSE100316
